Organism: Homo sapiens
Source: Enrichr library LINCS L1000 Chem Pert
Set type: genes differentially expressed after treatment with a drug or compound
Resource: https://clue.io/

Up-regulated or higher (19):
BID, CA2, CD74, DBN1, DDIT4, GADD45B, GATM, GPI, ID2, LAPTM4B, MPO, MTUS1, POLE2, PRAME, RHOBTB3, S100A7, S100A8, S100A9, SPON2

Down-regulated or lower (54):
- ADIRF (adipogenesis regulatory factor)
- AIM2 (absent in melanoma 2)
- AMIGO2 (adhesion molecule with Ig like domain 2)
- ARHGAP29 (Rho GTPase activating protein 29)
- ARL4C (ARF like GTPase 4C)
- AXL (AXL receptor tyrosine kinase)
- AZGP1 (alpha-2-glycoprotein 1, zinc-binding)
- CCN1 (cellular communication network factor 1)
- CCN2 (cellular communication network factor 2)
- CD1E (CD1e molecule)
- CD24 (CD24 molecule)
- CEP15 (centrosomal protein 15)
- CHIC2 (cysteine rich hydrophobic domain 2)
- CPB1 (carboxypeptidase B1)
- CXADR (CXADR cell adhesion molecule)
- CXCL14 (C-X-C motif chemokine ligand 14)
- DACH1 (dachshund family transcription factor 1)
- DKK1 (dickkopf Wnt signaling pathway inhibitor 1)
- DKK3 (dickkopf Wnt signaling pathway inhibitor 3)
- EPHA2 (EPH receptor A2)
- ERBB4 (erb-b2 receptor tyrosine kinase 4)
- FGF13 (fibroblast growth factor 13)
- FOSL1 (FOS like 1, AP-1 transcription factor subunit)
- GEM (GTP binding protein overexpressed in skeletal muscle)
- GSAP (gamma-secretase activating protein)
- HMGA2 (high mobility group AT-hook 2)
- IL13RA2 (interleukin 13 receptor subunit alpha 2)
- JAG1 (jagged canonical Notch ligand 1)
- JUN (Jun proto-oncogene, AP-1 transcription factor subunit)
- KRT18 (keratin 18)
- LAMA3 (laminin subunit alpha 3)
- MAFF (MAF bZIP transcription factor F)
- MLPH (melanophilin)
- MYC (MYC proto-oncogene, bHLH transcription factor)
- NELL2 (neural EGFL like 2)
- OSBPL8 (oxysterol binding protein like 8)
- PDGFRA (platelet derived growth factor receptor alpha)
- PHLDA1 (pleckstrin homology like domain family A member 1)
- PHLDA2 (pleckstrin homology like domain family A member 2)
- PIP (prolactin induced protein)
- PRKACB (protein kinase cAMP-activated catalytic subunit beta)
- PRKCZ (protein kinase C zeta)
- PTPRN2 (protein tyrosine phosphatase receptor type N2)
- RGS4 (regulator of G protein signaling 4)
- RTN1 (reticulon 1)
- SCNN1A (sodium channel epithelial 1 subunit alpha)
- SLC16A6 (solute carrier family 16 member 6)
- SOX9 (SRY-box transcription factor 9)
- STX1A (syntaxin 1A)
- TACSTD2 (tumor associated calcium signal transducer 2)
- THBS2 (thrombospondin 2)
- TLR4 (toll like receptor 4)
- TRBC1 (T cell receptor beta constant 1)
- TSPAN8 (tetraspanin 8)

Set: LJP006 HS578T 3H-PD-0325901-3.33
